# LARP4

Organism: Homo sapiens
Source: Harmonizome dataset CM4AI KOLF21J CRISPRi Gene Perturbation Atlas
Set type: gene perturbation
Association: gene-gene perturbation associations by differential expression of gene A following perturbation of gene B
Measurement: gene expression by RNA-seq

La ribonucleoprotein domain family, member 4.  (NCBI Entrez Gene Database, 113251)

Increased expression (248):
LOC105378220, CD22, NPFF, PITX2, CDK5R2, TSPO2, C7orf57, OXER1, MPPED1, OR51I2, MEOX2, METTL13, STEAP4, TMEM132C, SCN10A, CCDC83, TPRX1, SMCO1, SOST, NR2F1, OR5A1, IL33, MMP13, WFDC10A, MS4A5,
MLC1, RNF222, CSAG3, CHRM4, USP17L7, CROCC2, MC5R, CNGA3, LTK, TGM1, SLCO1C1, PSMA8, ATP6V0D2, CIB4, IL10RA, DMRTC2, OR2H1, DUOXA1, WDFY4, GSTT2, PKDCC, HES5, CNTNAP4, OR10A2, FOXR1,
APOA2, PIGR, ZNF99, RSPO1, ADH1B, CAPNS2, TMEM151A, SLC6A7, FAM240C, MAP3K7CL, SLC5A7, PDE6A, FOLR1, CYP2E1, AKR1C2, RAX, DIRAS3, RAET1L, TMEM89, S100A5, C1GALT1C1L, CCDC17, IL31RA, TAS2R19, CORO6,
LGALS2, TMC3, MEIKIN, PCDHB10, CA6, FPR1, TRIM77, GFI1, FPR2, C3orf22, ZNF556, OAS3, OR2AJ1, THSD1, HCLS1, WFDC11, CHRNA6, MAML3, CRYBA1, NT5DC4, CALHM5, DAPL1, SLC6A20, PGR, IGF2,
MSANTD5, FOXE3, FAM135B, BCO1, DNTT, KISS1, PLAAT4, ANKS4B, PATE4, KLK15, BNIP5, PSG3, EOMES, BTG4, SLC36A2, GOLGA8T, CCDC177, LY6G6C, FOXS1, SIDT1, SLC36A3, CLEC18B, DKK1, PSG7, CIROP,
SH2D1A, GARIN3, CFAP107, LDLRAD1, SERTM2, PLA2G2C, LMX1A, TRAPPC9, C2CD4B, FZD1, OXGR1, DNAH12, TSPAN3, MIOX, EXTL1, KLHL1, ZNF474, BDKRB2, RETNLB, RGS11, LY6K, HAMP, ACSM1, AGR3, BARHL2,
MAGEB17, CMTM5, CPO, IMPG1, GP1BB, IL17REL, HHATL, WFDC5, TBC1D10C, ERICH6B, TMPRSS3, HAVCR1, TRADD, NPFFR1, SLC6A13, HOXC13, C2orf66, IFIT1B, NRARP, SPATA31E1, PTGIR, PCP2, IKZF3, RANBP3L, ATP11C,
CRY2, HCK, FAAH, SLC29A4, IRAK1, CSK, TOX2, KLK6, KDM5C, C3orf80, TGFB3, POU5F2, ZBTB4, MTFR2, CTU1, LOXHD1, CILP2, RIN3, DAP3, RHOXF2, KCTD9, RETREG3, BIRC5, GALNS, PLCD3,
ATP5PF, MEIOB, CEPT1, KICS2, SEL1L3, RPL24, DFFA, KLF12, BTF3, ADAMTS17, AP4B1, B2M, GPAA1, COQ7, EIF4E3, ZNF394, KMT2B, TRIB3, GDAP1L1, TRPM6, TDRD5, TERF2IP, LTBP1, IQSEC1, WIPI1,
ITGA2, FAM133A, NCCRP1, TAF12, TRMT6, MEGF10, PPFIBP1, ZBED5, NLRC5, MAPK1IP1L, DSCC1, SPAG7, SPDYE12, PGPEP1, MPND, IP6K3, KIAA2012, COQ5, NUP88, PPP2CA, WDR1, CLCC1, MYOM1

Decreased expression (112):
- ZSCAN31 (zinc finger and SCAN domain containing 31)
- MAFK (MAF bZIP transcription factor K)
- TEX30 (testis expressed 30)
- SEPTIN10 (septin 10)
- MAPK8IP2 (mitogen-activated protein kinase 8 interacting protein 2)
- S1PR1 (sphingosine-1-phosphate receptor 1)
- SQOR (sulfide quinone oxidoreductase)
- MSRB2 (methionine sulfoxide reductase B2)
- SPAG4 (sperm associated antigen 4)
- NRDE2 (NRDE-2, necessary for RNA interference, domain containing)
- LARP4 (La ribonucleoprotein 4)
- KBTBD12 (kelch repeat and BTB domain containing 12)
- INPP1 (inositol polyphosphate-1-phosphatase)
- RGL4 (ral guanine nucleotide dissociation stimulator like 4)
- CHAD (chondroadherin)
- KCNRG (potassium channel regulator)
- GDF6 (growth differentiation factor 6)
- C1QTNF1 (C1q and TNF related 1)
- ALPK2 (alpha kinase 2)
- PTGDR (prostaglandin D2 receptor)
- GCM2 (GCM transcription factor 2)
- NHLRC4 (NHL repeat containing 4)
- GJA5 (gap junction protein alpha 5)
- SNTN (sentan, cilia apical structure protein)
- CPB2 (carboxypeptidase B2)
- SLC39A12 (solute carrier family 39 member 12)
- GAPDHS (glyceraldehyde-3-phosphate dehydrogenase, spermatogenic)
- GABRA1 (gamma-aminobutyric acid type A receptor subunit alpha1)
- CHST5 (carbohydrate sulfotransferase 5)
- C11orf16 (chromosome 11 open reading frame 16)
- SMIM17 (small integral membrane protein 17)
- RASGRP3 (RAS guanyl releasing protein 3)
- CCN5 (cellular communication network factor 5)
- COL9A2 (collagen type IX alpha 2 chain)
- UBXN10 (UBX domain protein 10)
- H2BW2 (H2B.W histone 2)
- NMBR (neuromedin B receptor)
- TSPAN16 (tetraspanin 16)
- FAIM2 (Fas apoptotic inhibitory molecule 2)
- RAD9B (RAD9 checkpoint clamp component B)
- CALHM2 (calcium homeostasis modulator family member 2)
- LCN2 (lipocalin 2)
- CRYBB3 (crystallin beta B3)
- ADAM8 (ADAM metallopeptidase domain 8)
- BTNL2 (butyrophilin like 2)
- TEX261 (testis expressed 261)
- CCK (cholecystokinin)
- UBE2S (ubiquitin conjugating enzyme E2 S)
- AURKC (aurora kinase C)
- IL4I1 (interleukin 4 induced 1)
- RPGRIP1 (RPGR interacting protein 1)
- KRCC1 (lysine rich coiled-coil 1)
- MCM5 (minichromosome maintenance complex component 5)
- TMEM61 (transmembrane protein 61)
- LYRM1 (LYR motif containing 1)
- GPR18 (G protein-coupled receptor 18)
- PRX (periaxin)
- KIF3C (kinesin family member 3C)
- WDFY3 (WD repeat and FYVE domain containing 3)
- SLC25A10 (solute carrier family 25 member 10)
- RAD51AP2 (RAD51 associated protein 2)
- RAB3IL1 (RAB3A interacting protein like 1)
- KHDC4 (KH domain containing 4, pre-mRNA splicing factor)
- ARHGEF35 (Rho guanine nucleotide exchange factor 35)
- PLEKHB2 (pleckstrin homology domain containing B2)
- SNRNP70 (small nuclear ribonucleoprotein U1 subunit 70)
- CEP72 (centrosomal protein 72)
- CAMK1G (calcium/calmodulin dependent protein kinase IG)
- HECTD1 (HECT domain E3 ubiquitin protein ligase 1)
- LBR (lamin B receptor)
- SIT1 (signaling threshold regulating transmembrane adaptor 1)
- HERC1 (HECT and RLD domain containing E3 ubiquitin protein ligase family member 1)
- CCDC80 (coiled-coil domain containing 80)
- EIF2B5 (eukaryotic translation initiation factor 2B subunit epsilon)
- BMPER (BMP binding endothelial regulator)
- SV2C (synaptic vesicle glycoprotein 2C)
- TMED1 (transmembrane p24 trafficking protein 1)
- ECHDC3 (enoyl-CoA hydratase domain containing 3)
- EHMT1 (euchromatic histone lysine methyltransferase 1)
- MBOAT2 (membrane bound glycerophospholipid O-acyltransferase 2)
- SMIM1 (small integral membrane protein 1 (Vel blood group))
- TEK (TEK receptor tyrosine kinase)
- LINC02610 (long independently transcribed non-coding RNA 2610)
- ABCB7 (ATP binding cassette subfamily B member 7)
- SCN7A (sodium voltage-gated channel alpha subunit 7)
- TEKT3 (tektin 3)
- WDR31 (WD repeat domain 31)
- ZNF90 (zinc finger protein 90)
- ENTREP1 (endosomal transmembrane epsin interactor 1)
- CRTAC1 (cartilage acidic protein 1)
- SLC25A53 (solute carrier family 25 member 53)
- ABCG2 (ATP binding cassette subfamily G member 2 (JR blood group))
- TRIR (telomerase RNA component interacting RNase)
- PSAP (prosaposin)
- PSME4 (proteasome activator subunit 4)
- RBPMS (RNA binding protein, mRNA processing factor)
- PRKCI (protein kinase C iota)
- DCDC1 (doublecortin domain containing 1)
- TESK2 (testis associated actin remodelling kinase 2)
- SERTAD1 (SERTA domain containing 1)
- C1orf159 (chromosome 1 open reading frame 159)
- SDHAF4 (succinate dehydrogenase complex assembly factor 4)
- WHR1 (winged helix repair factor 1)
- FBXO38 (F-box protein 38)
- MAP3K2 (mitogen-activated protein kinase kinase kinase 2)
- ZNF26 (zinc finger protein 26)
- EPDR1 (ependymin related 1)
- SGIP1 (SH3GL interacting endocytic adaptor 1)
- MRPL24 (mitochondrial ribosomal protein L24)
- PFDN2 (prefoldin subunit 2)
- HMGN2 (high mobility group nucleosomal binding domain 2)
- CIAO2B (cytosolic iron-sulfur assembly component 2B)
